# LJP009 A375 24H-dasatinib-0.37

Organism: Homo sapiens
Source: Enrichr library LINCS L1000 Chem Pert
Set type: genes differentially expressed after treatment with a drug or compound
Resource: https://clue.io/

Up-regulated or higher (82):
A2M, ALDOA, ANGPT1, APOL1, ATP9A, BEX3, CADM1, CDH19, CEMIP2, CFI, CNPY2, CSRP1, CST3, CTSA, CYBA, CYFIP2, CYP4B1, DSG2, DUSP4, DYNLT3, EHD3, ELF3, ERBB3, ETFB, ETV1,
FXYD3, GPM6B, GSN, GULP1, HLA-B, HLA-DMA, HLA-DQA1, HNMT, IDH1, IGFBP3, ITM2C, LGALS3BP, LIMCH1, MAGEA12, MAGEA3, MAGEA6, MINDY1, MPDZ, MVP, MX2, MXI1, MYO6, NBR1, ORAI3, PDCD4,
PLCB1, PLEKHB1, PON2, PPM1H, PRKD1, PTN, QPCT, RETREG1, RHOQ, RIPOR2, RNASET2, ROBO1, S100P, SCCPDH, SCNN1A, SCPEP1, SEL1L3, SELENOP, SLC26A2, SLC67A1, SSPN, SULT1A1, SYBU, THBS2, TIMP3,
TNS3, TPP1, TSPAN13, TXNIP, WFDC1, WLS, ZCCHC24

Down-regulated or lower (78):
LMNB1 PRMT1 CEP15 GINS2 YKT6 EREG ZNF22 FHL1 PRG2 MKI67 CCDC86 TIMM9 COL6A2 BAX MYB TEX30 SNRPB KIF14 CYTL1 BIRC5 SFRP1 CDC20 PRC1 AK4 CCND2
TOP2A CENPU KIF20A DNAJC9 NFIB LTF HBEGF HPRT1 GCLM MELK FSTL1 STMN1 TMEM176A RAD23B FABP5 DCK TMEM158 RRM2 PCLAF TACSTD2 TYMS TFPI2 PLK2 TPM1 UBE2C
CA2 HOPX CXCL1 HELLS PIP RGS2 RCC1 DUSP5 UQCRFS1 EZH2 CCNF CDC42 TSPAN5 FOSL1 RHOH EGFR DLST CKS1B CDC25A CD24 POLE2 POP4 FSCN1 CLPX GJA1
PI3 ARHGDIB HES1
